Organism: Homo sapiens
Source: Enrichr library LINCS L1000 Chem Pert
Set type: genes differentially expressed after treatment with a drug or compound
Resource: https://clue.io/

Up-regulated or higher (39):
- ABI2 (abl interactor 2)
- AMDHD2 (amidohydrolase domain containing 2)
- ANK2 (ankyrin 2)
- APBB2 (amyloid beta precursor protein binding family B member 2)
- APOE (apolipoprotein E)
- ARID5B (AT-rich interaction domain 5B)
- ATP11B (ATPase phospholipid transporting 11B (putative))
- ATP2B2 (ATPase plasma membrane Ca2+ transporting 2)
- BID (BH3 interacting domain death agonist)
- BRD3OS (BRD3 opposite strand)
- CAPRIN1 (cell cycle associated protein 1)
- CCDC144A (coiled-coil domain containing 144A)
- CCR1 (C-C motif chemokine receptor 1)
- CD8B (CD8 subunit beta)
- CPS1 (carbamoyl-phosphate synthase 1)
- CREBBP (CREB binding lysine acetyltransferase)
- CSNK2A1 (casein kinase 2 alpha 1)
- DBP (D-box binding PAR bZIP transcription factor)
- FMO5 (flavin containing dimethylaniline monoxygenase 5)
- GPR161 (G protein-coupled receptor 161)
- HLA-F-AS1 (HLA-F antisense RNA 1)
- IFNA2 (interferon alpha 2)
- IPO9 (importin 9)
- IVD (isovaleryl-CoA dehydrogenase)
- JPT2 (Jupiter microtubule associated homolog 2)
- LSM14A (LSM14A mRNA processing body assembly factor)
- MARS1 (methionyl-tRNA synthetase 1)
- NPRL3 (NPR3 like, GATOR1 complex subunit)
- OR10J1 (olfactory receptor family 10 subfamily J member 1)
- PPARG (peroxisome proliferator activated receptor gamma)
- PTK2B (protein tyrosine kinase 2 beta)
- RGS5 (regulator of G protein signaling 5)
- S100A13 (S100 calcium binding protein A13)
- SORBS3 (sorbin and SH3 domain containing 3)
- SOS2 (SOS Ras/Rho guanine nucleotide exchange factor 2)
- STMN1 (stathmin 1)
- TRAPPC6A (trafficking protein particle complex subunit 6A)
- USP14 (ubiquitin specific peptidase 14)
- WWC2 (WW and C2 domain containing 2)

Down-regulated or lower (34):
- AKT1 (AKT serine/threonine kinase 1)
- ALCAM (activated leukocyte cell adhesion molecule)
- ALDH6A1 (aldehyde dehydrogenase 6 family member A1)
- AP1S1 (adaptor related protein complex 1 subunit sigma 1)
- ARHGAP26 (Rho GTPase activating protein 26)
- ASS1 (argininosuccinate synthase 1)
- AURKA (aurora kinase A)
- BBC3 (BCL2 binding component 3)
- BEX4 (brain expressed X-linked 4)
- C2orf68 (chromosome 2 open reading frame 68)
- CD47 (CD47 molecule)
- CDKN2D (cyclin dependent kinase inhibitor 2D)
- CHMP6 (charged multivesicular body protein 6)
- COPB2 (coat protein complex I subunit beta 2)
- CPOX (coproporphyrinogen oxidase)
- EIF1 (eukaryotic translation initiation factor 1)
- GFPT1 (glutamine--fructose-6-phosphate transaminase 1)
- GM2A (ganglioside GM2 activator)
- HLA-DRA (major histocompatibility complex, class II, DR alpha)
- HTR3A (5-hydroxytryptamine receptor 3A)
- ICAM3 (intercellular adhesion molecule 3)
- KANSL1L (KAT8 regulatory NSL complex subunit 1 like)
- MISP (mitotic spindle positioning)
- NPR2 (natriuretic peptide receptor 2)
- PLEKHH3 (pleckstrin homology, MyTH4 and FERM domain containing H3)
- PRR14 (proline rich 14)
- PSMG1 (proteasome assembly chaperone 1)
- RBM6 (RNA binding motif protein 6)
- REEP5 (receptor accessory protein 5)
- SKIC2 (SKI2 subunit of superkiller complex)
- SMNDC1 (survival motor neuron domain containing 1)
- SPTAN1 (spectrin alpha, non-erythrocytic 1)
- TCEA2 (transcription elongation factor A2)
- UTP25 (UTP25 small subunit processome component)

Gene set: CPC001 VCAP 6H-norethindrone-10.0
